# penbutolol-2972

Organism: Homo sapiens
Source: Harmonizome dataset CMAP Signatures of Differentially Expressed Genes for Small Molecules
Set type: small molecule perturbation
Association: gene-small molecule associations by differential expression of gene following small molecule perturbation
Measurement: gene expression by microarray

Increased expression (99):
- NOX1 (NADPH oxidase 1)
- AP5S1 (adaptor related protein complex 5 subunit sigma 1)
- BRF2 (BRF2 general transcription factor IIIB subunit)
- NUP188 (nucleoporin 188)
- TRIM16 (tripartite motif containing 16)
- NF2 (NF2, moesin-ezrin-radixin like (MERLIN) tumor suppressor)
- H3C8 (H3 clustered histone 8)
- SPATA2L (spermatogenesis associated 2 like)
- CEACAM4 (CEA cell adhesion molecule 4)
- SLC29A3 (solute carrier family 29 member 3)
- GPR132 (G protein-coupled receptor 132)
- ZNF696 (zinc finger protein 696)
- MAGED2 (MAGE family member D2)
- AP3D1 (adaptor related protein complex 3 subunit delta 1)
- PTPN11 (protein tyrosine phosphatase non-receptor type 11)
- RPS28 (ribosomal protein S28)
- FOXO1 (forkhead box O1)
- PCDH9 (protocadherin 9)
- H4C5 (H4 clustered histone 5)
- TBXAS1 (thromboxane A synthase 1)
- FASTKD4 (FASTK mitochondrial RNA regulator 4)
- CMAHP (cytidine monophospho-N-acetylneuraminic acid hydroxylase, pseudogene)
- ZNF512B (zinc finger protein 512B)
- PDE8B (phosphodiesterase 8B)
- KHK (ketohexokinase)
- GTPBP4 (GTP binding protein 4)
- HYAL2 (hyaluronidase 2)
- PTBP3 (polypyrimidine tract binding protein 3)
- PTAFR (platelet activating factor receptor)
- SLC37A4 (solute carrier family 37 member 4)
- PDE12 (phosphodiesterase 12)
- CYP4F12 (cytochrome P450 family 4 subfamily F member 12)
- PHLDA1 (pleckstrin homology like domain family A member 1)
- CEP164 (centrosomal protein 164)
- THTPA (thiamine triphosphatase)
- ELOVL5 (ELOVL fatty acid elongase 5)
- RPS6KB2 (ribosomal protein S6 kinase B2)
- ACVR1B (activin A receptor type 1B)
- TINF2 (TERF1 interacting nuclear factor 2)
- QPCTL (glutaminyl-peptide cyclotransferase like)
- HABP4 (hyaluronan binding protein 4)
- PPIL2 (peptidylprolyl isomerase like 2)
- SPTAN1 (spectrin alpha, non-erythrocytic 1)
- LDLRAD4 (low density lipoprotein receptor class A domain containing 4)
- ATXN2L (ataxin 2 like)
- CDK6 (cyclin dependent kinase 6)
- KLHL22 (kelch like family member 22)
- WNT6 (Wnt family member 6)
- SZT2 (SZT2 subunit of KICSTOR complex)
- SMPD2 (sphingomyelin phosphodiesterase 2)
- ADAMTS5 (ADAM metallopeptidase with thrombospondin type 1 motif 5)
- ZNF446 (zinc finger protein 446)
- TTLL7 (tubulin tyrosine ligase like 7)
- MIR22HG (MIR22 host gene)
- MAX (MYC associated transcriptional regulator X)
- ENO3 (enolase 3)
- SMARCD1 (SWI/SNF related BAF chromatin remodeling complex subunit D1)
- SURF1 (SURF1 cytochrome c oxidase assembly factor)
- ARFRP1 (ARF related protein 1)
- PDAP1 (PDGFA associated protein 1)
- SLC11A1 (solute carrier family 11 member 1)
- CD200 (CD200 molecule)
- RTEL1 (regulator of telomere elongation helicase 1)
- LIN7B (lin-7 cell polarity scaffold B)
- SPTB (spectrin beta, erythrocytic)
- LILRA1 (leukocyte immunoglobulin like receptor A1)
- AGPAT3 (1-acylglycerol-3-phosphate O-acyltransferase 3)
- GNA11 (G protein subunit alpha 11)
- HTR4 (5-hydroxytryptamine receptor 4)
- PICALM (phosphatidylinositol binding clathrin assembly protein)
- SOX12 (SRY-box transcription factor 12)
- RORA (RAR related orphan receptor A)
- TCF3 (transcription factor 3)
- CDC14A (cell division cycle 14A)
- REC8 (REC8 meiotic cohesin complex component)
- CFLAR (CASP8 and FADD like apoptosis regulator)
- PYGB (glycogen phosphorylase B)
- TESMIN (testis expressed metallothionein like protein)
- PDLIM2 (PDZ and LIM domain 2)
- AFDN (afadin, adherens junction formation factor)
- PPT2 (palmitoyl-protein thioesterase 2)
- SMAD3 (SMAD family member 3)
- TMEM63A (transmembrane protein 63A)
- PLCD1 (phospholipase C delta 1)
- SMURF1 (SMAD specific E3 ubiquitin protein ligase 1)
- PAOX (polyamine oxidase)
- USP53 (ubiquitin specific peptidase 53)
- MBNL2 (muscleblind like splicing regulator 2)
- RAB6A (RAB6A, member RAS oncogene family)
- IL5RA (interleukin 5 receptor subunit alpha)
- H2BC11 (H2B clustered histone 11)
- DEPDC5 (DEP domain containing 5, GATOR1 subcomplex subunit)
- NECTIN1 (nectin cell adhesion molecule 1)
- SLC44A1 (solute carrier family 44 member 1)
- LRRK1 (leucine rich repeat kinase 1)
- GABPB1-IT1 (GABPB1 intronic transcript)
- TJAP1 (tight junction associated protein 1)
- TNFRSF13B (TNF receptor superfamily member 13B)
- DGCR11 (DiGeorge syndrome critical region gene 11)

Decreased expression (97):
- DHRS11 (dehydrogenase/reductase 11)
- HLA-DMA (major histocompatibility complex, class II, DM alpha)
- CEP97 (centrosomal protein 97)
- NKX3-2 (NK3 homeobox 2)
- EPHA4 (EPH receptor A4)
- CRIP1 (cysteine rich protein 1)
- TMEM53 (transmembrane protein 53)
- PDLIM1 (PDZ and LIM domain 1)
- ITGA10 (integrin subunit alpha 10)
- ACP6 (acid phosphatase 6, lysophosphatidic)
- PFKFB4 (6-phosphofructo-2-kinase/fructose-2,6-biphosphatase 4)
- SCAMP5 (secretory carrier membrane protein 5)
- NR1H2 (nuclear receptor subfamily 1 group H member 2)
- PKIG (cAMP-dependent protein kinase inhibitor gamma)
- TMEM120B (transmembrane protein 120B)
- MNS1 (meiosis specific nuclear structural 1)
- IFIT1 (interferon induced protein with tetratricopeptide repeats 1)
- STAG3L4 (STAG3 cohesin complex component like 4 (pseudogene))
- CES3 (carboxylesterase 3)
- ULK1 (unc-51 like autophagy activating kinase 1)
- PIM2 (Pim-2 proto-oncogene, serine/threonine kinase)
- GK3 (glycerol kinase 3)
- FBXW4P1 (F-box and WD repeat domain containing 4 pseudogene 1)
- RELB (RELB proto-oncogene, NF-kB subunit)
- DGKG (diacylglycerol kinase gamma)
- DNMT3B (DNA methyltransferase 3 beta)
- FBXO31 (F-box protein 31)
- NPFFR1 (neuropeptide FF receptor 1)
- DVL1 (dishevelled segment polarity protein 1)
- IL24 (interleukin 24)
- CLGN (calmegin)
- IMPDH1 (inosine monophosphate dehydrogenase 1)
- MAPKBP1 (mitogen-activated protein kinase binding protein 1)
- TUFT1 (tuftelin 1)
- MYBBP1A (MYB binding protein 1a)
- GABRB2 (gamma-aminobutyric acid type A receptor subunit beta2)
- CGREF1 (cell growth regulator with EF-hand domain 1)
- ZCWPW1 (zinc finger CW-type and PWWP domain containing 1)
- KLHL27 (kelch like family member 27)
- KLRG1 (killer cell lectin like receptor G1)
- MICALL2 (MICAL like 2)
- LINC00260 (long independently transcribed non-coding RNA 260)
- HP (haptoglobin)
- DHRS3 (dehydrogenase/reductase 3)
- XKR8 (XK related 8)
- FHL3 (four and a half LIM domains 3)
- OLR1 (oxidized low density lipoprotein receptor 1)
- ITGAX (integrin subunit alpha X)
- C1orf159 (chromosome 1 open reading frame 159)
- MICAL3 (microtubule associated monooxygenase, calponin and LIM domain containing 3)
- DNASE1L1 (deoxyribonuclease 1 like 1)
- H2AC14 (H2A clustered histone 14)
- RHOBTB2 (Rho related BTB domain containing 2)
- THEM6 (thioesterase superfamily member 6)
- GEMIN8 (gem nuclear organelle associated protein 8)
- NPIPB3 (nuclear pore complex interacting protein family member B3)
- ZNF37BP (zinc finger protein 37B, pseudogene)
- APOBEC3B (apolipoprotein B mRNA editing enzyme catalytic subunit 3B)
- RGS13 (regulator of G protein signaling 13)
- SLC16A4 (solute carrier family 16 member 4)
- TRAF1 (TNF receptor associated factor 1)
- ITGA2 (integrin subunit alpha 2)
- FOSB (FosB proto-oncogene, AP-1 transcription factor subunit)
- GID4 (GID complex subunit 4 homolog)
- NAB2 (NGFI-A binding protein 2)
- GNG7 (G protein subunit gamma 7)
- STARD13 (StAR related lipid transfer domain containing 13)
- POTEKP (POTE ankyrin domain family member K, pseudogene)
- SPAG4 (sperm associated antigen 4)
- LZTS3 (leucine zipper tumor suppressor family member 3)
- IFT81 (intraflagellar transport 81)
- PDGFD (platelet derived growth factor D)
- PMP22 (peripheral myelin protein 22)
- BEND5 (BEN domain containing 5)
- PIGH (phosphatidylinositol glycan anchor biosynthesis class H)
- H4C4 (H4 clustered histone 4)
- RHOB (ras homolog family member B)
- PLCB3 (phospholipase C beta 3)
- CRYL1 (crystallin lambda 1)
- ZNF215 (zinc finger protein 215)
- SHPK (sedoheptulokinase)
- FCGR1A (Fc gamma receptor Ia)
- SLC9A1 (solute carrier family 9 member A1)
- PNOC (prepronociceptin)
- TSPOAP1 (TSPO associated protein 1)
- CA5BP1 (carbonic anhydrase 5B pseudogene 1)
- UAP1L1 (UDP-N-acetylglucosamine pyrophosphorylase 1 like 1)
- ADORA3 (adenosine A3 receptor)
- INF2 (inverted formin 2)
- DDN (dendrin)
- CCDC186 (coiled-coil domain containing 186)
- CDCP1 (CUB domain containing protein 1)
- PAQR6 (progestin and adipoQ receptor family member 6)
- BNC2 (basonuclin zinc finger protein 2)
- MRPL44 (mitochondrial ribosomal protein L44)
- RAB3IL1 (RAB3A interacting protein like 1)
- SERINC5 (serine incorporator 5)
